Set: RANBP2
Species: Homo sapiens
Database: Harmonizome dataset CM4AI KOLF21J CRISPRi Gene Perturbation Atlas
Description: RAN binding protein 2. RAN is a small GTP-binding protein of the RAS superfamily that is associated with the nuclear membrane and is thought to control a variety of cellular functions through its interactions with other proteins. This gene encodes a very large RAN-binding protein that immunolocalizes to the nuclear pore complex. The protein is a giant scaffold and mosaic cyclophilin-related nucleoporin implicated in the Ran-GTPase cycle. The encoded protein directly interacts with the E2 enzyme UBC9 and strongly enhances SUMO1 transfer from UBC9 to the SUMO1 target SP100. These findings place sumoylation at the cytoplasmic filaments of the nuclear pore complex and suggest that, for some substrates, modification and nuclear import are linked events. This gene is partially duplicated in a gene cluster that lies in a hot spot for recombination on chromosome 2q. [provided by RefSeq, Jul 2008] (NCBI Entrez Gene Database, 5903)
Set type: gene perturbation
Association: gene-gene perturbation associations by differential expression of gene A following perturbation of gene B
Measurement: gene expression by RNA-seq

Increased expression (47):
- H2BC5 (H2B clustered histone 5)
- HYKK (hydroxylysine kinase)
- PNCK (pregnancy up-regulated nonubiquitous CaM kinase)
- ESRRB (estrogen related receptor beta)
- LRCH4 (leucine rich repeats and calponin homology domain containing 4)
- TMEM175 (transmembrane protein 175)
- CDKN2D (cyclin dependent kinase inhibitor 2D)
- FREM3 (FRAS1 related extracellular matrix 3)
- KLRD1 (killer cell lectin like receptor D1)
- EGFL8 (EGF like domain multiple 8)
- ADCYAP1R1 (ADCYAP receptor type I)
- ATP12A (ATPase H+/K+ transporting non-gastric alpha2 subunit)
- DLC1 (DLC1 Rho GTPase activating protein)
- GATA4 (GATA binding protein 4)
- SNRNP35 (small nuclear ribonucleoprotein U11/U12 subunit 35)
- DORIP1 (dopamine receptor interacting protein 1)
- DUSP7 (dual specificity phosphatase 7)
- C2orf72 (chromosome 2 open reading frame 72)
- CCT6B (chaperonin containing TCP1 subunit 6B)
- PMM1 (phosphomannomutase 1)
- EVA1A (eva-1 homolog A, regulator of programmed cell death)
- TMEM62 (transmembrane protein 62)
- LRRK2 (leucine rich repeat kinase 2)
- MST1 (macrophage stimulating 1)
- HSPA4L (heat shock protein family A (Hsp70) member 4 like)
- DNAH5 (dynein axonemal heavy chain 5)
- MYLK4 (myosin light chain kinase family member 4)
- WNT5B (Wnt family member 5B)
- ASCL3 (achaete-scute family bHLH transcription factor 3)
- ZNF763 (zinc finger protein 763)
- ITGA1 (integrin subunit alpha 1)
- SUSD5 (sushi domain containing 5)
- RBM46 (RNA binding motif protein 46)
- CNIH1 (cornichon family member 1)
- SDHAF1 (succinate dehydrogenase complex assembly factor 1)
- H2BC7 (H2B clustered histone 7)
- PPP1R12A (protein phosphatase 1 regulatory subunit 12A)
- STOX1 (storkhead box 1)
- ANKRD13B (ankyrin repeat domain 13B)
- FGD3 (FYVE, RhoGEF and PH domain containing 3)
- SLC35F5 (solute carrier family 35 member F5)
- PKP3 (plakophilin 3)
- SS18L1 (SS18L1 subunit of BAF chromatin remodeling complex)
- TENT5A (terminal nucleotidyltransferase 5A)
- FBXW5 (F-box and WD repeat domain containing 5)
- FNTA (farnesyltransferase, CAAX box, subunit alpha)
- FBXO16 (F-box protein 16)

Decreased expression (40):
XPNPEP1, NDUFB9, ZNF32, LARP6, TTLL6, ELK3, INTS15, DENND10, PEA15, M1AP, C1orf226, ADM, KCNG1, AMPD2, PSEN2, RHBDD2, RAB29, PKD2, ZP3, APCDD1L, PUS3, UCHL3, PPFIBP2, ATOSA, NMRK1,
COQ10A, IMPA1, FAM174B, DDX6, ROBO2, SIX5, CYB561A3, TUBE1, RNF215, ADGRE2, NOL4, HAUS7, ZNF836, FAM117A, SLC38A12
